LJP005 HS578T 24H-dovitinib-0.12
Homo sapiens, Enrichr library LINCS L1000 Chem Pert

Set type: genes differentially expressed after treatment with a drug or compound
Resource: https://clue.io/

Up-regulated or higher (78):
- ABCA8 (ATP binding cassette subfamily A member 8)
- ABCG2 (ATP binding cassette subfamily G member 2 (JR blood group))
- ADA (adenosine deaminase)
- ADAMTS1 (ADAM metallopeptidase with thrombospondin type 1 motif 1)
- ADH1B (alcohol dehydrogenase 1B (class I), beta polypeptide)
- ADIRF (adipogenesis regulatory factor)
- ADRB2 (adrenoceptor beta 2)
- AQP1 (aquaporin 1 (Colton blood group))
- ARMCX3 (armadillo repeat containing X-linked 3)
- ASMTL (acetylserotonin O-methyltransferase like)
- BHLHE41 (basic helix-loop-helix family member e41)
- CD24 (CD24 molecule)
- CHRDL1 (chordin like 1)
- CLIC5 (CLIC family member 5)
- CRYAB (crystallin alpha B)
- DEPTOR (DEP domain containing MTOR interacting protein)
- EIF1AY (eukaryotic translation initiation factor 1A Y-linked)
- ESD (esterase D)
- ESR1 (estrogen receptor 1)
- FABP4 (fatty acid binding protein 4)
- FHL1 (four and a half LIM domains 1)
- FKBP1A (FKBP prolyl isomerase 1A)
- FMO2 (flavin containing dimethylaniline monoxygenase 2)
- FOXO1 (forkhead box O1)
- GNG11 (G protein subunit gamma 11)
- GPNMB (glycoprotein nmb)
- GPX3 (glutathione peroxidase 3)
- HMGA2 (high mobility group AT-hook 2)
- HOPX (HOP homeobox)
- HP (haptoglobin)
- IL1RN (interleukin 1 receptor antagonist)
- JUN (Jun proto-oncogene, AP-1 transcription factor subunit)
- KCTD12 (potassium channel tetramerization domain containing 12)
- KRT14 (keratin 14)
- KRT15 (keratin 15)
- LAMC1 (laminin subunit gamma 1)
- LTBP2 (latent transforming growth factor beta binding protein 2)
- LUM (lumican)
- MAF (MAF bZIP transcription factor)
- MAGEA3 (MAGE family member A3)
- MAGEA6 (MAGE family member A6)
- MFAP5 (microfibril associated protein 5)
- MX1 (MX dynamin like GTPase 1)
- NAT1 (N-acetyltransferase 1)
- NDRG1 (N-myc downstream regulated 1)
- PLIN1 (perilipin 1)
- PLTP (phospholipid transfer protein)
- RAB4A (RAB4A, member RAS oncogene family)
- RBKS (ribokinase)
- RBP4 (retinol binding protein 4)
- RPL37A (ribosomal protein L37a)
- S100A8 (S100 calcium binding protein A8)
- S100A9 (S100 calcium binding protein A9)
- SCGB1D2 (secretoglobin family 1D member 2)
- SCGB2A1 (secretoglobin family 2A member 1)
- SCGB2A2 (secretoglobin family 2A member 2)
- SCP2 (sterol carrier protein 2)
- SLC39A4 (solute carrier family 39 member 4)
- SLC39A8 (solute carrier family 39 member 8)
- SMARCD2 (SWI/SNF related BAF chromatin remodeling complex subunit D2)
- SNRPE (small nuclear ribonucleoprotein polypeptide E)
- SPINK2 (serine peptidase inhibitor Kazal type 2)
- SPP1 (secreted phosphoprotein 1)
- SPRR1A (small proline rich protein 1A)
- SPRR1B (small proline rich protein 1B)
- SPRR2B (small proline rich protein 2B)
- STAP2 (signal transducing adaptor family member 2)
- STK26 (serine/threonine kinase 26)
- TACSTD2 (tumor associated calcium signal transducer 2)
- TCEAL9 (transcription elongation factor A like 9)
- TFF1 (trefoil factor 1)
- TFF3 (trefoil factor 3)
- TGFBR3 (transforming growth factor beta receptor 3)
- TPD52L1 (TPD52 like 1)
- UBQLN2 (ubiquilin 2)
- UCHL3 (ubiquitin C-terminal hydrolase L3)
- UPK1B (uroplakin 1B)
- VEGFD (vascular endothelial growth factor D)

Down-regulated or lower (58):
TOP2A EXT1 PHTF2 H3-3B RFC2 MYBL1 TRIB3 ATF5 PDGFD ANPEP HELLS SLC16A3 PROM1 PHLDA1 ACTB CHN1 NPTX2 EIF5A SOWAHC SLC29A1 GNA11 HSPA8 ADCY1 CDC45 ABHD2
CDKN2C MCM3 HOXB6 RND3 WNT5A NET1 TRIB2 CLPTM1 PCSK1 RHOBTB3 PSIP1 HLA-DQB1 MCM6 TYMS H1-10 SNX10 PSPH ARL4C FOSL1 CXCL8 UGDH VDAC1 VCAN SUPV3L1 EZR
DNAJC9 AHR CXCL6 PIN1 ZNF83 CAV2 ENOPH1 FEN1
